Organism: Homo sapiens
Source: Enrichr library Sciplex Drug Perturbation Signatures 2025
Set type: genes differentially expressed after treatment with a drug or compound
Resource: https://jaspar.elixir.no/

Up-regulated or higher (498):
AAK1 AARS1 ABAT ABHD17C ACIN1 ACTR2 ADAMTS19 ADAR ADIPOR1 ADIPOR2 ADNP AEBP2 AFDN AHCYL2 AMZ1 ANK3 ANKRD11 ANKRD50 AP1B1 AP1G1 APBB2 ARHGAP12 ARHGAP24 ARHGAP5 ARHGEF28
ARID2 ARMH3 ASTN2 ATAD2B ATF7IP2 ATOSA ATRX ATXN7L1 ATXN7L3B B3GALNT1 BARD1 BAZ1B BBX BCAS2 BCAS3 BCL7A BDP1 BEX3 BLTP1 BLVRB BPTF BRCA2 BRD3 BRD9 BRF1
BTBD9 BUD23 CABLES1 CALM1 CALM2 CARM1 CCDC92 CCM2 CCND1 CCSER1 CCT3 CCT4 CDK13 CDK19 CDPF1 CDV3 CDYL2 CELF1 CENPC CENPO CENPP CEP95 CHCHD3 CHD1 CHST15
CIAO1 CKAP5 CLASP1 CLIP1 CLTC CMBL CNBP CNNM2 CNOT2 CNOT4 COA1 COBLL1 COQ4 COX7C CPA6 CPSF6 CRBN CREB1 CREBBP CSDE1 CTCF CTNNA1 CTNNA3 CTNND2 CUL1
CXXC5 CYP20A1 DCDC2 DCUN1D2 DDAH1 DDX27 DDX42 DDX5 DENND4C DENND5B DHTKD1 DHX33 DIAPH1 DIAPH2 DIDO1 DIP2B DIP2C DMWD DNAAF5 DNAJB12 DNAJB6 DNAJC2 DNMBP DPP8 DRAM1
DSPP DSTYK DTWD1 DYRK1A ECHS1 EDEM3 EEF1A2 EEF1D EEIG1 EI24 EIF2AK1 EIF2AK3 EIF2AK4 EIF3I EIF4G3 ELL ELMOD3 EMP2 ENSA EP400 EPB41L5 EPHA6 EPS15 EPS8L2 ERBB4
ERH ESR1 ESYT2 EXOC4 FAF1 FAM120A FAM168A FARP1 FBXO22 FBXW8 FIS1 FKBP4 FNBP4 FOXA1 GAN GATA3 GDE1 GIT2 GNA12 GNB1 GOLGA2 GOLGA3 GOLGA4 GOLGA8B GOLGB1
GON4L GPATCH2L GPC6 GPRC5A GRAMD1A GREB1 GRHL2 GSN GSR GTF2F2 GTF2I GTF3A GTSE1 GULP1 H2AX H2BC5 H4C8 HDGFL3 HECW2 HELZ HERC1 HIBCH HIP1 HMCN1 HMGB1
HNRNPAB HNRNPK HNRNPL HNRNPR HS6ST3 HSCB HSP90AA1 HSP90AB1 HSPB1 IGF1R IGFBP4 IGFBP5 IGSF3 IMMT INTS2 ITPRID2 JARID2 KANK2 KCNK1 KHSRP KIF21A KIF5B KLHL24 KLHL8 KMT2A
KMT5B KPNA1 KPNA6 KRT18 KRT19 KRT8 KRT80 LDLRAD4 LGALS3 LMBR1 LMX1B LONRF2 LRBA LRIG1 LRP1B LSG1 LUC7L LURAP1L MACF1 MACROD2 MAGI3 MALRD1 MAP3K1 MDM2 MDM4
MECOM MED13 MELK MGME1 MLPH MMP16 MORF4L1 MPHOSPH8 MPRIP MRNIP MRPS11 MRRF MSH3 MTPN MTREX MUSK MYBL2 MYCBP2 MYH9 MYL6 MYO1E MYO9A N4BP2L2 NBEA NCOA4
NCOA6 NDUFB11 NECAB1 NECTIN2 NEK7 NF2 NFATC3 NFE2L2 NHSL1 NIN NINJ1 NIPBL NKRF NKTR NPNT NR2F2 NRBP1 NRCAM NRG3 NRIP1 NSD3 NUCKS1 NXNL2 OFD1 OLA1
OSGIN2 PABPC1 PACS1 PALLD PANK3 PARD6B PARK7 PAXBP1 PCDH9 PCDHB16 PCED1B PCNX1 PCSK2 PCSK6 PCSK7 PFN1 PGP PGR PHACTR2 PHF3 PHIP PHYKPL PIEZO1 PIK3R1 PIP5K1A
PKM PKN2 PLD3 PLEKHA7 PLXDC2 PMEPA1 PNISR POLR2B POTEF PPFIA1 PPP1R12B PRAG1 PRC1 PRICKLE2 PRKG1 PROC PSMA7 PSMC5 PSMD7 PSME1 PTBP1 PTPN1 PTPN13 PTPRG PTPRK
PUM2 R3HDM1 R3HDM2 RABEP1 RABGAP1 RAD21 RAD23B RAD51B RALGAPA2 RALGPS1 RB1CC1 RBM4 RBM47 RCOR1 RDX RERE RET REV3L RGS6 RHOBTB3 RMND5B RNF130 RNF150 RNFT1 RO60
ROCK1 RPAP2 RPS6KB1 RSF1 RSRC2 RSU1 RTF2 S100A11 SACK1B SAPCD2 SARS2 SCAF11 SCAMP2 SCAPER SCUBE2 SDHA SDK1 SEC13 SEMA3C SERINC5 SESN2 SETD2 SF3B1 SF3B2 SFXN2
SH3BP5 SHISA5 SKIL SLC24A3 SLC25A24 SLC25A25 SLC25A26 SLC35E1 SLC39A11 SLC6A14 SLC9A2 SMAP1 SMC4 SMC6 SMG6 SMYD2 SNRPD3 SNX29 SOX4 SPATS2L SPIDR SPNS1 SPTSSB SQLE SS18
SSH2 ST3GAL2 STARD13 STAU1 STC1 STC2 STK24 STMN1 SULF2 SYNE2 SYNE4 TAB2 TACC1 TAF13 TANC1 TAOK1 TAX1BP1 TBC1D9 TBX2 TCERG1 TEAD1 TET2 TFAP2C THBS1 THRAP3
TMEM135 TMEM64 TOP2A TOP6BL TPD52 TPD52L1 TPGS2 TPR TRERF1 TRIM37 TRIP12 TRIQK TRPS1 TTC3 TUBB TUBB4B TUFM UBE2D2 UBE2H UBE4A UBL3 UBL4A UBXN4 UGCG UGDH
VAV3 VCP VGLL4 WASL WBP11 WDR33 WDR7 WNK1 WWC2 WWOX XBP1 XYLT1 ZBTB7A ZCCHC14 ZFHX3 ZFX ZMYM4 ZNF217 ZNF282 ZNF680 ZNF804B ZNHIT1 ZZZ3

Down-regulated or lower (498):
ABHD18 ABI2 ABR ACSL3 ACTG1 ACTN1 ACTN4 ADCY8 ADD1 ADGRG6 ADGRL1 AGAP1 AGO2 AGR2 AK1 AKAP13 ALG8 AMBRA1 ANKRD17 ANKS1A AOPEP APLP2 APOD APPBP2 AREL1
ARFGEF2 ARFGEF3 ARFIP1 ARL15 ARMC9 ARNT2 ASAP1 ASAP2 ASH1L ASXL1 ASXL2 ATAD2 ATP2A2 ATP2A3 ATP2B1 ATP2C2 ATP6AP1 ATP6V0E1 BAZ1A BCAS4 BCL2 BCLAF1 BIRC6 BMP7 BRIP1
BRK1 BSG BTBD7 BTN3A3 BTRC BZW2 CALR CAMK1D CANX CASK CBL CCDC125 CCDC170 CCNT2 CCT2 CCZ1B CD9 CDK7 CDK8 CDKAL1 CEMIP2 CHURC1 CIZ1 CLSTN1 CMIP
CNKSR3 COMMD10 COPB1 COX4I1 COX8A CPT1A CRIM1 CRK CSNK1A1 CST3 CTNND1 CTSD CYBA CYFIP1 DCAF4 DCAKD DGKE DHCR24 DLG1 DLG5 DNAAF9 DNAJC1 DNASE2 DNM2 DNPEP
DSTN DTD1 DTNB DYNC2I2 DYNLL2 ECHDC2 EEF2K EIF1 EIF2S1 EIF4A1 EIF4A3 EIF4ENIF1 EIF4G1 ELOF1 ELP2 EPRS1 ERP29 ETFA EVL FAM120B FAM193B FBP1 FBXL17 FBXO11 FBXO34
FBXO9 FLNA FNBP1L FNDC3A FOXK1 FOXN2 FUT8 FXYD3 FZR1 GAB2 GABPB2 GALNT10 GALNT6 GAPDH GATAD2A GFPT1 GFRA1 GLG1 GNA14 GNAQ GNPDA1 GNS GPATCH8 GPHN GSE1
GTF3C2 H1-10 H2AZ2 HACD2 HACD3 HDAC2 HERC4 HIVEP3 HLA-E HM13 HNRNPC HNRNPD HOOK2 HPRT1 HUWE1 ICA1 IER3 IL13RA1 INPP4B INSR IQANK1 IQCN IQGAP1 ITGAV ITGB1
ITGB4 JMJD1C JUP KANSL1 KAT6B KDM2A KDM3B KDM4C KDM5B KIF23 KLC1 KMT2C KTN1 KYNU LAMP1 LARP1 LARP4 LDLR LGALS3BP LITAF LMNA LRIF1 LRP10 LRPPRC LY6E
LYPD3 LYPD6B MACC1 MAD1L1 MAML3 MAP2K4 MAP3K20 MAP4 MAP4K3 MAP4K4 MAPK1IP1L MAPK6 MAPK8 MARK3 MB21D2 MBTD1 MCCC2 MED13L METAP2 MGP MIA3 MICU1 MLLT3 MMS22L MRPL13
MRPS34 MRTFA MSL2 MTCL2 MTDH MTHFD1 MTMR1 MTSS1 MYH14 MYOF NACA NCOA2 NCOA3 NCOR1 NDUFAF6 NFAT5 NOL11 NOS1AP NOTCH3 NPAS3 NPDC1 NPEPPS NQO1 NRF1 NSD2
NT5C2 NT5C3A NUCB1 NUP107 NUP153 NUP98 OAS3 ODF2 OGA ORMDL2 OST4 P4HA1 PA2G4 PARD3 PAWR PBX1 PCNX2 PDIA4 PDIA6 PEAK1 PHACTR4 PHB1 PHF12 PHF14 PHF20
PIK3CB PKP4 PLCB1 PLEC PLXNA4 POLA2 POLE2 POLR2A PPDPF PPHLN1 PPM1D PPM1L PPP1R21 PPP4R3A PPP6R2 PPP6R3 PRIM2 PRKCE PRKCH PRKRIP1 PRLR PRPF40B PRRC2B PSEN1 PSMC6
PTBP3 PTGES3 PTP4A2 PTPN11 PTPN3 PYROXD2 RAB22A RAB31 RAB3GAP2 RAB40C RAB6A RABGAP1L RACK1 RAD51C RAD9A RALGPS2 RANBP10 RANBP17 RAP1A RBBP4 RBM39 RBPMS RFWD3 RMDN1 RNF115
RNF149 RNF216 RPL10A RPL12 RPL13A RPL18 RPL18A RPL21 RPL23A RPL26 RPL27 RPL27A RPL28 RPL29 RPL30 RPL31 RPL32 RPL35A RPL37 RPL37A RPL38 RPL39 RPL7A RPL8 RPL9
RPLP0 RPLP1 RPLP2 RPRD1A RPRD2 RPS10 RPS11 RPS12 RPS14 RPS15 RPS17 RPS18 RPS19 RPS2 RPS21 RPS24 RPS25 RPS27 RPS29 RPS3 RPS5 RPS6 RPS8 RPS9 RREB1
RTN3 RTN4 RTN4RL1 RUNX1 SAMD4A SCARB2 SCD SCMH1 SEC16A SEPTIN9 SERINC1 SERINC3 SERPINA3 SETDB1 SEZ6L2 SFMBT2 SFTPA2 SGCG SH3BGRL SHANK2 SIDT1 SIK3 SIN3A SIPA1L1 SIPA1L3
SLC11A2 SLC12A2 SLC12A9 SLC25A21 SLC25A29 SLC44A2 SLC7A2 SLC9A7 SMG1 SMURF1 SMYD3 SND1 SNTB2 SOD2 SPRED2 SPTBN1 SPTLC2 SSR4 SUMF1 SUPT16H SVIL SYCP2 SYTL2 TACC2 TAF3
TAMM41 TANC2 TAPBP TASOR2 TBL1X TCF7L2 TFDP2 TFF1 THRB THSD4 TIAM2 TIMP1 TIMP3 TM7SF2 TMBIM6 TMED10 TMEM245 TMTC2 TNPO1 TNPO2 TNPO3 TOMM20 TOP1 TPM3 TPX2
TRIM56 TRIO TRIP11 TSC22D1 TSC22D2 TTC28 TTLL10 TUBA1B TUBD1 TUT7 TXN2 UBA52 UBAP2 UBC UBE2B UBE2D3 UBP1 UNK USP6NL UTP20 VAPB VCL VPS13B VTA1 VTI1B
WASHC5 WDR1 WDR45 WDR83OS WWP2 XPO1 YAP1 YWHAE YWHAZ ZBTB35 ZC3H14 ZC3HAV1 ZER1 ZHX2 ZHX3 ZNF292 ZNF367 ZNF609 ZNF638 ZNFX1 ZNRF2 ZRANB3 ZSWIM6

Gene list: MCF7 CURCUMIN 1ΜM 24H
